# CPC014 A549 24H-BRD-K75081836-10.0

Organism: Homo sapiens
Source: Enrichr library LINCS L1000 Chem Pert
Set type: genes differentially expressed after treatment with a drug or compound
Resource: https://clue.io/

Up-regulated or higher (86):
- IGHM (immunoglobulin heavy constant mu)
- CUL5 (cullin 5)
- NABP1 (nucleic acid binding protein 1)
- CCKBR (cholecystokinin B receptor)
- ADK (adenosine kinase)
- MPIG6B (megakaryocyte and platelet inhibitory receptor G6b)
- MAP2K2 (mitogen-activated protein kinase kinase 2)
- DNM1L (dynamin 1L)
- GOLGA1 (golgin A1)
- CPN2 (carboxypeptidase N subunit 2)
- EDEM1 (ER degradation enhancing alpha-mannosidase like protein 1)
- PDE3B (phosphodiesterase 3B)
- AAGAB (alpha and gamma adaptin binding protein)
- ASB4 (ankyrin repeat and SOCS box containing 4)
- ELP4 (elongator acetyltransferase complex subunit 4)
- CCNA1 (cyclin A1)
- COCH (cochlin)
- PPIL2 (peptidylprolyl isomerase like 2)
- XK (X-linked Kx blood group antigen, Kell and VPS13A binding protein)
- MT1G (metallothionein 1G)
- BTK (Bruton tyrosine kinase)
- COL6A3 (collagen type VI alpha 3 chain)
- ANGEL2 (angel homolog 2)
- GHR (growth hormone receptor)
- FRS2 (fibroblast growth factor receptor substrate 2)
- ATP6V0E1 (ATPase H+ transporting V0 subunit e1)
- TRIM2 (tripartite motif containing 2)
- GABBR1 (gamma-aminobutyric acid type B receptor subunit 1)
- STK10 (serine/threonine kinase 10)
- SNX6 (sorting nexin 6)
- GUCY1B2 (guanylate cyclase 1 soluble subunit beta 2 (pseudogene))
- GUCY1B1 (guanylate cyclase 1 soluble subunit beta 1)
- EHD2 (EH domain containing 2)
- CDC14A (cell division cycle 14A)
- VCAM1 (vascular cell adhesion molecule 1)
- TDRD3 (tudor domain containing 3)
- ATF5 (activating transcription factor 5)
- NBR1 (NBR1 autophagy cargo receptor)
- FAM182B (family with sequence similarity 182 member B)
- NOP14-AS1 (NOP14 antisense RNA 1)
- CCP110 (centriolar coiled-coil protein 110)
- ERG28 (ergosterol biosynthesis 28 homolog)
- APBA1 (amyloid beta precursor protein binding family A member 1)
- CAMK2B (calcium/calmodulin dependent protein kinase II beta)
- NCR3 (natural cytotoxicity triggering receptor 3)
- TCP11L1 (t-complex 11 like 1)
- CNPPD1 (cyclin Pas1/PHO80 domain containing 1)
- GTPBP8 (GTP binding protein 8)
- B9D2 (B9 domain containing 2)
- DCLK1 (doublecortin like kinase 1)
- IL16 (interleukin 16)
- PPP6R1 (protein phosphatase 6 regulatory subunit 1)
- PATJ (PATJ crumbs cell polarity complex component)
- C1orf35 (chromosome 1 open reading frame 35)
- TANC2 (tetratricopeptide repeat, ankyrin repeat and coiled-coil containing 2)
- CCND2 (cyclin D2)
- MPC2 (mitochondrial pyruvate carrier 2)
- CXCR4 (C-X-C motif chemokine receptor 4)
- UBR7 (ubiquitin protein ligase E3 component n-recognin 7)
- IGLL1 (immunoglobulin lambda like polypeptide 1)
- CASP6 (caspase 6)
- HNRNPA3 (heterogeneous nuclear ribonucleoprotein A3)
- MTMR1 (myotubularin related protein 1)
- CCNA2 (cyclin A2)
- ITGB5 (integrin subunit beta 5)
- CARD8 (caspase recruitment domain family member 8)
- RTN3 (reticulon 3)
- AHCYL2 (adenosylhomocysteinase like 2)
- MEIS3P1 (Meis homeobox 3 pseudogene 1)
- FAM234B (family with sequence similarity 234 member B)
- ATXN2L (ataxin 2 like)
- KDM5B (lysine demethylase 5B)
- PPP2R5D (protein phosphatase 2 regulatory subunit B'delta)
- ADRA1A (adrenoceptor alpha 1A)
- MTMR7 (myotubularin related protein 7)
- NPHP4 (nephrocystin 4)
- ING1 (inhibitor of growth family member 1)
- FBXO24 (F-box protein 24)
- CLASP2 (cytoplasmic linker associated protein 2)
- RAB3GAP2 (RAB3 GTPase activating non-catalytic protein subunit 2)
- BBIP1 (BBSome interacting protein 1)
- CDO1 (cysteine dioxygenase type 1)
- PKP3 (plakophilin 3)
- CEP72 (centrosomal protein 72)
- IGKC (immunoglobulin kappa constant)
- HNF4A (hepatocyte nuclear factor 4 alpha)

Down-regulated or lower (85):
- AAK1 (AP2 associated kinase 1)
- AASDHPPT (aminoadipate-semialdehyde dehydrogenase-phosphopantetheinyl transferase)
- ADCY2 (adenylate cyclase 2)
- AIMP2 (aminoacyl tRNA synthetase complex interacting multifunctional protein 2)
- AMZ2 (archaelysin family metallopeptidase 2)
- ARHGAP25 (Rho GTPase activating protein 25)
- ATP2A3 (ATPase sarcoplasmic/endoplasmic reticulum Ca2+ transporting 3)
- ATP2B2 (ATPase plasma membrane Ca2+ transporting 2)
- ATP6V1D (ATPase H+ transporting V1 subunit D)
- AURKA (aurora kinase A)
- B3GALT1 (beta-1,3-galactosyltransferase 1)
- BAHD1 (bromo adjacent homology domain containing 1)
- BHLHE40 (basic helix-loop-helix family member e40)
- BLK (BLK proto-oncogene, Src family tyrosine kinase)
- BMP1 (bone morphogenetic protein 1)
- BMP2K (BMP2 inducible kinase)
- BMP6 (bone morphogenetic protein 6)
- BSPRY (B-box and SPRY domain containing)
- CCL18 (C-C motif chemokine ligand 18)
- CCL5 (C-C motif chemokine ligand 5)
- CDC14B (cell division cycle 14B)
- CDC27 (cell division cycle 27)
- CES3 (carboxylesterase 3)
- CHD3 (chromodomain helicase DNA binding protein 3)
- CHD9 (chromodomain helicase DNA binding protein 9)
- CLCA1 (chloride channel accessory 1)
- COL8A1 (collagen type VIII alpha 1 chain)
- CPLANE1 (ciliogenesis and planar polarity effector complex subunit 1)
- CTNND1 (catenin delta 1)
- CUL9 (cullin 9)
- CYP1A1 (cytochrome P450 family 1 subfamily A member 1)
- CYP2D6 (cytochrome P450 family 2 subfamily D member 6 (gene/pseudogene))
- DAXX (death domain associated protein)
- DHRS2 (dehydrogenase/reductase 2)
- DNAJC4 (DnaJ heat shock protein family (Hsp40) member C4)
- DNTTIP2 (deoxynucleotidyltransferase terminal interacting protein 2)
- DPYD (dihydropyrimidine dehydrogenase)
- DUSP3 (dual specificity phosphatase 3)
- EED (embryonic ectoderm development)
- EIF4B (eukaryotic translation initiation factor 4B)
- ELK4 (ETS transcription factor ELK4)
- FBXO11 (F-box protein 11)
- FGFR3 (fibroblast growth factor receptor 3)
- FKBP4 (FKBP prolyl isomerase 4)
- GABRR2 (gamma-aminobutyric acid type A receptor subunit rho2)
- GFI1B (growth factor independent 1B transcriptional repressor)
- GMIP (GEM interacting protein)
- GNPDA1 (glucosamine-6-phosphate deaminase 1)
- GPRASP3 (G protein-coupled receptor associated sorting protein family member 3)
- HHEX (hematopoietically expressed homeobox)
- HLF (HLF transcription factor, PAR bZIP family member)
- HLTF (helicase like transcription factor)
- HROB (homologous recombination factor with OB-fold)
- HYOU1 (hypoxia up-regulated 1)
- ICA1 (islet cell autoantigen 1)
- JMJD6 (jumonji domain containing 6, arginine demethylase and lysine hydroxylase)
- KAZALD1 (Kazal type serine peptidase inhibitor domain 1)
- KCND3 (potassium voltage-gated channel subfamily D member 3)
- LOC1720
- NALF2 (NALCN channel auxiliary factor 2)
- NMT1 (N-myristoyltransferase 1)
- NPC1 (NPC intracellular cholesterol transporter 1)
- NREP (neuronal regeneration related protein)
- NSD2 (nuclear receptor binding SET domain protein 2)
- NUS1P3 (NUS1 pseudogene 3)
- OGT (O-linked N-acetylglucosamine (GlcNAc) transferase)
- OXCT1 (3-oxoacid CoA-transferase 1)
- PARP2 (poly(ADP-ribose) polymerase 2)
- PIGB (phosphatidylinositol glycan anchor biosynthesis class B)
- PSMC6 (proteasome 26S subunit, ATPase 6)
- PUS7L (pseudouridine synthase 7 like)
- RAD9A (RAD9 checkpoint clamp component A)
- RBM15B (RNA binding motif protein 15B)
- RECK (reversion inducing cysteine rich protein with kazal motifs)
- SATB1 (SATB homeobox 1)
- SH3BP5 (SH3 domain binding protein 5)
- SHB (SH2 domain containing adaptor protein B)
- SIRT5 (sirtuin 5)
- SLC25A16 (solute carrier family 25 member 16)
- SLC25A46 (solute carrier family 25 member 46)
- STAT5B (signal transducer and activator of transcription 5B)
- STX1A (syntaxin 1A)
- TGFBR2 (transforming growth factor beta receptor 2)
- TP53BP1 (tumor protein p53 binding protein 1)
- UBE2L6 (ubiquitin conjugating enzyme E2 L6)
